BRD-A37704979_-666_MCF7_24.0_h_10.0_um
Homo sapiens, Harmonizome dataset LINCS L1000 CMAP Signatures of Differentially Expressed Genes for Small Molecules

Set type: small molecule perturbation
Association: gene-small molecule associations by differential expression of gene following small molecule perturbation
Measurement: gene expression by L1000 assay

Increased expression (41):
1060P11.3, ARL4C, ARMCX1, ARMCX2, BEX4, BMP4, CAV1, CD200, CHAC1, CHGB, COL8A2, CORO1A, CSNK1E, DDIT4, DEPP1, DHRS7, DUSP4, ETS2, HES1, INA, INHBB, KRT13, LTB, MAN2A1, MMP10,
NIBAN1, PDGFD, PEG10, PLAU, PXDN, PYGL, RARRES2, RGCC, SCG5, SCUBE2, SERPINB9, SFRP4, SPRED2, THBS2, VEGFA, WARS1

Decreased expression (15):
- AHNAK (AHNAK nucleoprotein)
- CA12 (carbonic anhydrase 12)
- CHPT1 (choline phosphotransferase 1)
- ENC1 (ectodermal-neural cortex 1)
- FXYD3 (FXYD domain containing ion transport regulator 3)
- H2BC12 (H2B clustered histone 12)
- HSPB8 (heat shock protein family B (small) member 8)
- ID3 (inhibitor of DNA binding 3)
- MAFB (MAF bZIP transcription factor B)
- MAGEA3 (MAGE family member A3)
- MAGEA6 (MAGE family member A6)
- NFIB (nuclear factor I B)
- PRC1 (protein regulator of cytokinesis 1)
- SLC4A4 (solute carrier family 4 member 4)
- TPD52L1 (TPD52 like 1)
